# CPC014 HA1E 6H-g5797-10.0

Organism: Homo sapiens
Source: Enrichr library LINCS L1000 Chem Pert
Set type: genes differentially expressed after treatment with a drug or compound
Resource: https://clue.io/

Up-regulated or higher (110):
PODXL, CLDN18, NUP62, PLXDC1, CEACAM7, SSTR3, DENND1C, FBXL12, ADH5, CAD, HNRNPF, RAP2A, ADM, C11ORF48, CD4, MVB12B, NR2E1, TIMELESS, ZNF816, LDHC, CASKIN2, CDHR1, DICER1, CYB5B, MTHFD2,
CD81, SLC30A10, MNAT1, AAK1, CORO1A, DYRK1B, CRYGB, PMAIP1, ANKRD12, AURKA, HSPH1, LOXL1, PHGDH, HFE, GRID2, QTGAL, BNC2, ERLIN1, ERGIC3, CENPC, SLC25A16, PLP1, RTRAF, METTL4, C5,
EP300, EDA, UBE2C, CTF1, BICD2, KANSL1L, GYS1, CEP104, RFPL2, FNBP1, KXD1, ADRA2C, MELK, CLN3, CDH3, SDHB, GAPDH, FBXO9, ENC1, ELAVL2, CGGBP1, KCND3, C6orf47, SLC29A1, BTNL3,
FBXW10B, RFC2, ZNF586, CELF3, GRIK1, CD63, AP2S1, REG1CP, ASRGL1, CCNL2, EPOR, CSF2RA, TFDP1, ICAM3, CST8, PMVK, NPHP4, NR2C2, POLR3F, DVL1, LINC00115, TBP, HOXA2, TRIM13, B3GALT1,
RPAP1, PODNL1, CYBB, GTSE1, GATA2, PLSCR2, HSP90B1, NREP, PLXNA1, CEP135

Down-regulated or lower (39):
ACTL7A, AFM, AGER, APBA1, ARB2A, ARID5B, ATP2A3, BCAR3, BMP7, CALM1, CCDC88A, CCHCR1, CDK10, DAG1, DLEC1, DYNLL1, ENPP4, FAM234B, GPRASP3, IFT122, IGSF3, IL13RA1, IL6ST, INTS9, L1CAM,
L1TD1, LMO4, LMX1B, LPGAT1, MBNL1, PPP1R17, PRPF18, PTPN1, RNH1, RNMT, TERF2IP, TM4SF1, ZNF821, ZNF83
